# EIF2S3

Organism: Homo sapiens
Source: CM4AI KOLF21J CRISPRi Gene Perturbation Atlas, Harmonizome

Up-regulated genes (574):
SLC25A16, SHPK, IDI1, GOLGA1, TSPAN6, GNG2, AAAS, FMC1, TIMM10B, HSPA1L, P2RY1, FAM184A, SNX10, INPP5E, DOCK5, MOXD1, KIF6, PROM1, BEX2, BRI3BP, ZNF416, TPRA1, CXCL6, DHX38, ACADVL,
MAPK12, ADI1, ADGRB2, CHERP, ARV1, ZNF891, ARHGEF39, CLU, C10orf105, EMC7, SMAD6, MED11, FOXRED1, ACSM4, GLYCTK, GSR, SLC35D1, GLIS2, MIIP, ACADSB, SH2B2, PDE5A, POLDIP3, CHST6, HMGXB3,
IRF6, RPP40, DIS3L, ZNF574, DNAJC5B, AIP, SLC35F5, PARVB, MON1A, ZNF563, EEF1AKMT1, PEX13, RHOBTB2, SLC52A2, PTOV1, CMTM8, SLC29A2, BDP1, ASAP3, CMTR1, MDGA2, CCDC186, HRH3, TCF15, C19orf33,
TMEM127, FRMD8, TSEN54, ACMSD, ADGRD2, CA8, FGD6, ZNF785, LAMA4, FRY, CHST15, NEXN, DDX39A, EED, MEMO1, NOPCHAP1, PRPF8, CCDC122, MKS1, IFIT3, PACRG, MYCL, AP4S1, LRRC37A, EML2,
GFUS, KCTD21, RAMP2, SMIM10L1, PTCD1, NFIB, EIF3J, SFRP2, B3GNT7, MAP3K11, PTTG1, SPIN3, TM9SF2, TNS2, MAP10, MBTPS2, CDKL5, PDK3, MNMIP1, RUMY2, NEURL1, MAPDA, ZNF337, METTL14, BCKDHA,
SARS2, SMIM36, CDKL1, PRKG2, TMCC2, RILP, CRYZL2P-SEC16B, CHSY3, MPP1, PSRC1, RAB39B, SLC39A7, SLC35A1, ZNF33B, IL17RA, FBXO45, TTC33, C11orf24, YOD1, RING1, LY6G5B, SMTN, ASNSD1, C6orf118, CUL9,
SLC26A11, BMPR1B, SPAG6, LDB3, IGSF9, ZNF773, HCFC2, CITED4, TMEM223, KCTD15, CCDC51, SULT1C2, DNAJC30, KIF1C, OPA1, RIT1, TBC1D2, CCDC167, CFAP161, DNPEP, ELK4, SC5D, MAN2C1, CILP2, RASGRP1,
COQ2, TESC, FKBP15, PRR5L, EBAG9, MSRB2, B3GALT6, LPAR2, MARCHF8, EXOSC10, SAT1, ZNF484, HS6ST2, MRPL38, AHR, SP2, ABHD16A, SERHL2, TPRN, ATP6V1C2, TNFRSF8, EDARADD, ZSCAN30, TMEM43, CYB5R2,
DPYSL5, TFIP11, SF3B4, DTX3L, TOLLIP, GALNT3, SLC19A2, ZNF623, YJU2B, SWSAP1, TSACC, ZNF628, NTF4, IL18R1, OR2A5, GFRA1, ZNF611, STX4, SLCO5A1, PHLDB3, KPNA5, FAM174A, TRIM46, PLAC8L1, ERGIC2,
RPSA, MYO3A, HLA-B, C16orf95, MLX, SPNS1, FLVCR2, EFHC1, RP9, PPL, ENTPD7, TP53RK, RFESD, MXD4, HMCN1, CIC, HYPK, USP43, KLHL4, HNF4G, NFKB1, BRD8, SEPTIN7, KANK3, LURAP1,
BCAS2, ZNF268, MAEA, C5orf34, EFNA4, UFC1, TASOR, PIP4K2A, H2AC17, ISG20, ADAP2, LIAS, BTF3L4, P3H1, KIF18A, ZNF488, KIFBP, SERPINB6, CDK16, TSNARE1, PNPLA4, MACROH2A2, SLC35E4, P3H4, NAAA,
FBLN5, TMEM116, FLCN, C1orf210, GPATCH4, ARTN, CIROZ, FURIN, STOM, AIM2, FXYD1, SYT4, AZGP1, CTCFL, ZNF671, AFMID, YJU2, LENG9, SNRK, DNAJC14, TXNDC12, MAP2, STEAP2, MTMR4, SPIN4,
ZNF155, TMEM150C, PCBP3, ZNF880, CEBPB, DEDD2, SBF1, SAPCD2, TMEM65, DEPDC5, PPP1R9B, TAP2, TAOK3, TMEM233, HBP1, NIBAN3, MT2A, CLDN11, SARM1, VAMP7, THOC1, MANEAL, C3orf52, CSTL1, SPATA45,
SCML2, ACTR10, SIGMAR1, GPX2, HEATR5B, ARL4A, BLTP3A, DNALI1, LIFR, CD40, PHKA1, TCHP, TRAF3IP2, EEIG1, ANXA11, EFS, DPY19L1, TGDS, MIA3, BCORL1, ZNF2, ZNF507, CLIP3, GOSR2, ATL1,
RAB3D, NAT1, APOM, CRYZ, PLXNA4, SCGB2B2, THRA, GADD45A, TIPE3, NDEL1, UTP23, FUT1, PMEL, POLR3B, ERMN, MYD88, PHKG2, PF4V1, OPCML, DBF4, PAK4, ANKRD36B, KATNAL2, NDUFV3, TMEM186,
NOS1, TMEM184C, IFT172, CCDC15, DPYS, NETO2, LRP11, CENPQ, APEX2, HSCB, ZNF154, HDLBP, FSIP2, ECI1, DOK5, HS6ST3, CHIC2, WASF3, NRDE2, YAE1, ZNF382, F12, ABAT, HPF1, ZNF329,
TMEM178A, PLXNA3, ARG1, H2BC9, EDEM2, KCNH5, RABEP2, SERPINI1, PABIR1, RANBP10, HEXA, NEU3, SLC16A3, EXOSC2, TNFAIP8L2-SCNM1, TMEM45A, GIN1, ZNF226, SLC38A12, COXFA4L3, CEP15, EXOC4, AMPD3, TRMT1L, LRATD2,
FADS3, ERVK3-1, DEPP1, PXT1, GOLGA8M, SMPDL3B, CHD2, CEP170B, STOML1, ZDHHC2, RFK, STX19, SENP6, DUOX1, AGO2, TYSND1, PGAM5, RWDD1, NRN1L, DPP10, DCDC1, MEAK7, RBIS, ZNF592, ADPRS,
MIGA1, PKD1L2, ZFAND1, ZNF85, PDGFB, INPPL1, FASTK, NR2C2AP, CDK15, MDP1, TRIM61, KCNH1, GSDMD, ZNF620, MOGS, ATG12, CAPN5, FUOM, PITPNM1, RCHY1, SLC34A2, POU2F1, CD47, SLITRK4, CGRRF1,
LYSMD3, IGSF5, GAGE10, RABGAP1L, CFAP91, SWT1, ZBTB11, GALT, PRRT2, DAD1, TMEM203, RNF150, MATN4, IER3, CCP110, BUD13, METAP1D, PLK3, ZDHHC12, MAP4K2, PSMC3IP, SLC5A12, CRTC3, IKBKG, ADAMTS3,
NBR1, ZNF678, SLC6A15, PRPSAP1, FANCF, RETREG1, DDRGK1, ANKRD54, RTCA, PIGU, MAP2K1, DNAJC3, ZBTB12, SESTD1, SIDT2, TM6SF1, RFT1, PICK1, BEND6, WDR17, ANO7, COMMD9, GALNT12, RMC1, ZW10,
PAN2, OSGIN1, MBIP, ZNF790, VPS28, POLH, DNASE1, GRPEL2, HUS1, FMN2, PABPC4, FNTA, ARHGAP28, C1QL1, CPOX, ITIH4, MED19, ZNF555, SEPHS1, COQ10A, TEC, COX14, H2AX, SMUG1, AP5Z1,
CHCHD10, SLC22A2, NECAP1, ZFAND2A, SNX2, FAM217A, MPZL3, BLTP2, GALNT17, SAXO6, FBP2, GPAM, UBTD1, FAM8A1, SF3A3, TSR3, PPP1R13B, FCHSD1, KLK1, PLD5, ZC2HC1C, SPMIP11, CXorf38, JADE2
